BRD-K55722623_-666_MCF7_6.0_h_10.0_um
Homo sapiens, Harmonizome dataset LINCS L1000 CMAP Signatures of Differentially Expressed Genes for Small Molecules

Set type: small molecule perturbation
Association: gene-small molecule associations by differential expression of gene following small molecule perturbation
Measurement: gene expression by L1000 assay

Increased expression (77):
- 1060P11.3
- ABHD4 (abhydrolase domain containing 4, N-acyl phospholipase B)
- ADM (adrenomedullin)
- AKR1B10 (aldo-keto reductase family 1 member B10)
- AKR1C1 (aldo-keto reductase family 1 member C1)
- AKR1C2 (aldo-keto reductase family 1 member C2)
- AKR1C3 (aldo-keto reductase family 1 member C3)
- ALDH3A1 (aldehyde dehydrogenase 3 family member A1)
- AQP3 (aquaporin 3 (Gill blood group))
- ATF3 (activating transcription factor 3)
- ATP6V1D (ATPase H+ transporting V1 subunit D)
- BLVRB (biliverdin reductase B)
- CA2 (carbonic anhydrase 2)
- CAV2 (caveolin 2)
- CBS (cystathionine beta-synthase)
- CDKN1A (cyclin dependent kinase inhibitor 1A)
- CKB (creatine kinase B)
- CLU (clusterin)
- COL9A3 (collagen type IX alpha 3 chain)
- CRYAB (crystallin alpha B)
- CSRP2 (cysteine and glycine rich protein 2)
- CXCL8 (C-X-C motif chemokine ligand 8)
- DDIT3 (DNA damage inducible transcript 3)
- DDIT4 (DNA damage inducible transcript 4)
- DNAJB1 (DnaJ heat shock protein family (Hsp40) member B1)
- DNAJB4 (DnaJ heat shock protein family (Hsp40) member B4)
- EPHX1 (epoxide hydrolase 1)
- FGFR3 (fibroblast growth factor receptor 3)
- FOSL1 (FOS like 1, AP-1 transcription factor subunit)
- GADD45A (growth arrest and DNA damage inducible alpha)
- GADD45B (growth arrest and DNA damage inducible beta)
- GCLM (glutamate-cysteine ligase modifier subunit)
- HMOX1 (heme oxygenase 1)
- HPCAL1 (hippocalcin like 1)
- HSPA1A (heat shock protein family A (Hsp70) member 1A)
- HSPA6 (heat shock protein family A (Hsp70) member 6)
- IFRD1 (interferon related developmental regulator 1)
- IGKV1-5 (immunoglobulin kappa variable 1-5)
- IGKV4-1 (immunoglobulin kappa variable 4-1)
- IGLJ3 (immunoglobulin lambda joining 3)
- IL1R2 (interleukin 1 receptor type 2)
- IL6R (interleukin 6 receptor)
- JMJD6 (jumonji domain containing 6, arginine demethylase and lysine hydroxylase)
- ME1 (malic enzyme 1)
- MSRB1 (methionine sulfoxide reductase B1)
- MT1M (metallothionein 1M)
- NEU1 (neuraminidase 1)
- NQO2 (N-ribosyldihydronicotinamide:quinone dehydrogenase 2)
- NXN (nucleoredoxin)
- ODC1 (ornithine decarboxylase 1)
- P2RY14 (purinergic receptor P2Y14)
- PAK1 (p21 (RAC1) activated kinase 1)
- PEA15 (proliferation and apoptosis adaptor protein 15)
- PHLDA1 (pleckstrin homology like domain family A member 1)
- PHLDA2 (pleckstrin homology like domain family A member 2)
- PIR (pirin)
- PLAC8 (placenta associated 8)
- PPP1R15A (protein phosphatase 1 regulatory subunit 15A)
- PTPN12 (protein tyrosine phosphatase non-receptor type 12)
- SCGB2A1 (secretoglobin family 2A member 1)
- SCYL3 (SCY1 like pseudokinase 3)
- SEL1L3 (SEL1L family member 3)
- SERPINH1 (serpin family H member 1)
- SERTAD2 (SERTA domain containing 2)
- SIK1 (salt inducible kinase 1)
- SLC2A3 (solute carrier family 2 member 3)
- SLC7A11 (solute carrier family 7 member 11)
- SOX9 (SRY-box transcription factor 9)
- TGFBI (transforming growth factor beta induced)
- TMSB15A (thymosin beta 15A)
- TOX3 (TOX high mobility group box family member 3)
- TUBB2A (tubulin beta 2A class IIa)
- TXNL4B (thioredoxin like 4B)
- TXNRD1 (thioredoxin reductase 1)
- VEGFA (vascular endothelial growth factor A)
- WAC (WW domain containing adaptor with coiled-coil)
- WNT5A (Wnt family member 5A)

Decreased expression (56):
APOE, B3GNT1, BIRC3, CA12, CCNF, CD24, CILP, COL3A1, COL5A2, CYP2E1, DLG5, DNAJC12, EIF2S3, EIF5A, ERLIN1, ESR1, GATA3, GJA1, GOLGA8A, GOLGA8B, HOPX, HOXA5, HOXC6, HPGD, IGF1,
IGFBP5, IL1RN, IMPDH2, KRT7, LRRN3, MARCKS, MGP, MMP9, MREG, MYB, MYBL1, NFIB, NFKBIA, NPY1R, PCNA, PDE1A, POSTN, RARRES1, RGS4, SOX4, SULF1, TACSTD2, TARBP1, TCF7L2, TCIM,
TIMM9, TKTL1, TOP2A, TPBG, TSC22D1, TYMS
